# CPC006 A375 24H-pkcbeta inhibitor-10.0

Organism: Homo sapiens
Source: Enrichr library LINCS L1000 Chem Pert
Set type: genes differentially expressed after treatment with a drug or compound
Resource: https://clue.io/

Up-regulated or higher (18):
COPZ2, APOA1, GNL3L, IFNA2, CR2, RASGRF1, APOE, CIZ1, MICALL1, GMFB, BNC2, SMNDC1, NAXD, NPAS2, ADCK2, XPO7, ARSD, PLEKHH3

Down-regulated or lower (63):
ACSBG1, AK2, AKT1, ALG8, ANK1, ANK2, ANKMY1, AOX1, APPBP2, AQP1, ARHGAP19, ARHGAP22, ATP2C1, ATP8B2, AVP, BCKDK, BNC1, CCDC144A, CDKN2D, CEP72, CLN5, DBH, DMAC2, EBP, EHD1,
EIF5A, ENSA, EPHA3, EPS8, FEZ2, FGFR3, FIS1, GCAT, GTF3C2, HES1, HFE, HHEX, HIF1A, IL17RC, INSL6, ITGB3, KCNJ3, KLF9, MARCKS, NPBWR2, NR2F6, OGG1, PLS1, PMM2, PMP22,
PMPCA, PNLIPRP2, PPFIBP2, PPIA, PRR5, PSMC6, RFC5, SMARCA4, SNHG20, ST3GAL6, STX1A, TFDP1, TMEM97
